# GSE193751 1 V 3 ORIDONIN HUMAN

Organism: Homo sapiens
Source: Enrichr library RummaGEO DrugPerturbations 2025
Set type: genes differentially expressed after treatment with a drug or compound
Resource: https://rummageo.com/

Up-regulated or higher (837):
MGST1, INPP4A, TIMM44, LARP1, SETD2, ANGPT2, GABPA, CCDC92, MKRN2, CDCA2, RBCK1, IDNK, MSH5, CNTROB, AP4M1, KIF1C, NT5M, NKAP, NCKAP1, CCDC142, CYREN, HAX1, RMC1, TBL2, GCNT3,
RNF141, SLC9A7, ITCH, RPP30, TFE3, NKIRAS1, CMTM4, ABCC3, RPS6KB1, PAAF1, NSRP1, UBE2G2, N4BP2L2, KIF14, INPP5B, MTIF2, GCLC, CHCHD3, TRIM16, TRMT1L, ERLIN2, CBY1, HINT1, STYX, HSPH1,
FECH, NOAZFP, C5, CSTA, CPNE1, GPT2, XPNPEP3, ZNRF2, SHMT2, AGO3, RECQL5, DNAAF2, NQO2, FAM13B, NSF, CERS4, COMT, PAPOLA, TSSK6, CDK11A, ARHGAP21, SLC38A2, ZDHHC13, SLC30A6, ARV1,
SYVN1, AURKB, GRB10, MED13, NRDC, SLC7A5, USP7, INVS, LZTR1, TAF15, DNAJC7, DDX50, SDF2, PGBD4, JOSD1, CACYBP, MICB, CNIH1, KANSL2, UFD1, SUGP2, PIGN, ZFYVE9, KBTBD7, CCDC47,
XPO4, MTHFD2, MRNIP, SLC39A6, EIF2S2, DYRK1A, TERF2IP, C11orf91, ARL6IP1, ZNF32, UNKL, TSC22D3, CHORDC1, CEP350, ACBD6, AKIP1, MED8, AK9, GLYR1, PSRC1, GSR, MPHOSPH6, LBR, TOR1B, SLC30A9,
ZMPSTE24, CARS1, RGPD1, GPCPD1, TAB2, VCF1, GART, RAB21, NMNAT1, PACC1, CRTAC1, TMEM79, CCDC50, BUB1, CSTL1, ANKRD11, ASB13, AIFM2, STAMBP, DPH6, COMMD3, CFAP157, LYRM1, PRR11, MELK,
ANP32B, PTGES3, PCLO, LTAP1, SMN1, MEAK7, RBM39, DNAJA1, RHBDD1, AARS1, BEST1, PIGK, CENPO, BCDIN3D, MAP3K10, PWWP3A, KLC1, ALDH2, ISCU, PYCR1, ZMYND11, SPRYD3, PACSIN2, ELMOD2, LAMP1,
NDUFV3, TRIM44, PRPF40B, BORA, NQO1, NOL7, CAPN12, PHKA1, TESK1, SEC22C, PIAS2, UBE3B, ALDH3A2, SESN2, GTF2H2C_2, MRPS31, DNAJC13, G2E3, SUPV3L1, SLC35B1, DHRSX, TNPO1, WDR45B, RAB5IF, NUTM2G,
PROSER1, PCM1, KLF2, TMEM260, ERMARD, RHEB, PTP4A2, ENOSF1, GTF3C3, PIGX, PRPSAP2, PHF20L1, ECPAS, CNPPD1, OXSR1, GNPAT, RACGAP1, NDC80, BRD3, VRK3, CHEK1, DGAT2, AK8, SERINC1, SNX3,
ZNF227, DUS2, UBE2D2, SLC12A4, NLRP4, EDEM3, MARS1, BORCS8-MEF2B, TNFRSF1A, VPS26A, RPF2, ASF1A, DMRTA1, ZNF324B, CDC23, CELSR3, CLDND1, SEC63, HSPA1B, COPS7A, SVIL, PLK2, IDH3A, MBTPS2, HOATZ,
SLC39A14, SRXN1, MINAR1, ZNF664, SNUPN, NEK9, BTG1, R3HDM2, ANXA7, TWNK, STC2, RAD51D, PHGDH, CYP26B1, ALG2, OPN3, TMTC1, OSTM1, ZNF211, ZNF251, UCHL1, ASNS, ATF4, IFT57, DESI2,
BRCA2, TBC1D5, CNIH4, TRIM68, LSM14A, IAH1, DCUN1D4, AASDHPPT, PSMC2, CCDC125, TXNL4B, TULP4, MYT1, SHOX2, ZKSCAN7, FAXC, WDR41, FAF1, CTSL, ITPRIPL2, ZNF326, CUEDC2, EAPP, DHX29, PPP2CB,
TRNAU1AP, RAD50, RBM19, ZZZ3, SQSTM1, RUMY1, LPO, ZNF623, CHSY1, IARS1, PTPRK, ZCCHC2, BCL2L13, CFAP97, TRAPPC3, IFTAP, NLRP1, ACTR10, HNRNPLL, CHAC1, SMC1B, MAPK1, ASCC1, ANGEL2, ANKRD52,
SARAF, YJEFN3, DNAJB1, CTDSP2, PUM2, ARL14EP, NEIL3, TIMMDC1, ZNF213, DEMA1, NDST2, CKS2, NCOA3, NUDT9, AIDA, LEPROTL1, MARCHF6, ZSWIM7, ZNHIT6, GPRASP2, RDH10, CDCA4, SRFBP1, AHR, RNF41,
ACVR1B, IP6K1, SMCR8, SDCBP, TXLNG, BAX, PPTC7, HAPSTR1, CRK, PHF8, HTRA3, FOXK1, NFKB2, UBR2, LRP6, SENP6, DNAJC5, KLHL12, MTMR3, RBM6, ACD, NGLY1, MED29, PLXNA1, SMIM14,
RNF103-CHMP3, HTATIP2, FBXO45, MCU, NIT2, TATDN1, LEPROT, DEPDC1, ZNF501, DFFA, URI1, ABHD2, MAML3, CHST15, YTHDC2, PRSS50, TALDO1, DHRS7, EARS2, FTH1, SFTPA2, PCDHB16, RAB10, TASOR, STXBP1,
ALDH1L2, SUMF2, ZCRB1, RBL1, SRPRB, STOML1, USP40, CFAP298, TMEM182, BPNT2, ABHD5, ZCCHC7, GRSF1, UCK2, PPIL4, LPIN2, NOM1, MED20, EPRS1, HEPACAM2, WARS1, KNSTRN, MTFR2, HSPA8, MXRA8,
SMUG1, ERRFI1, LARS1, NT5C, RABEPK, PIR, BAG2, POLR2D, PRKAA2, PSMB1, TRAK2, CLCC1, CDK19, FARSB, ZMYM6, KMT5A, VPS39, ATXN1L, CNDP2, SLC3A2, TBCCD1, PDCD6IP, NOP58, OAZ1, TPCN2,
RXYLT1, PPP2R2A, LONP1, FTL, VEGFD, PRMT6, GTF2H2, UBE2A, TIMM23B, TIAL1, HMMR, THAP3, POMP, DYNLT2B, ADM2, CUTC, TARS1, CAPRIN2, MKLN1, ATF6, CBX6, GIGYF1, DRAP1, MAP4K4, RUMY3,
SYPL1, NALCN, DEF8, DNAJC19, ZNF112, METAP2, NDFIP1, KIAA0319L, ANXA4, SUMF1, PRR14L, BLTP3A, NUDCD3, ZC3H12C, ABCD4, SOX5, KIAA0232, GARS1, RNF146, HSPA1A, SPG11, EVI5L, TM9SF2, SEL1L3, MIB1,
DMTF1, XRCC4, SLC38A1, NARS1, GNL2, ATG3, GRIPAP1, WDR27, TRMT10B, EIF1, ZCCHC9, CDCA8, SLC31A1, VCF2, MIOS, ITGAE, CEP135, BCAP31, UGDH, ANXA1, CHMP4C, RUMY2, DCDC2C, SFT2D2, RNASEH2A,
TCERG1, SGO2, STX17, RAB24, ATPSCKMT, INTS4, WDR20, MARCHF5, ZNF146, USP25, ZNF239, ZNF761, DCAF10, P4HA1, SNW1, SLC20A1, PSAT1, CALCOCO2, OCIAD1, MRPL24, GPAT3, ZNF862, DNAJB6, CMTR2, ARIH2,
JKAMP, RAB1A, SPCS2, ATP9A, RHOA, VMA12, PATE4, CEP85, TBCK, MAN1B1, AKR1C3, PSME4, CDK8, GDI1, RIOX2, DNAJA4, ERO1B, VDAC2, HSPA9, COMMD3-BMI1, MAFF, ARPIN-AP3S2, NCOR1, PPP2R2C, FBXW4,
CYP4F3, VRK1, SP100, SNX19, ELOVL5, OGT, SLC7A1, FIP1L1, SRGN, TDRKH, GARRE1, SPRED2, RPS6KC1, IFRD1, CNGA4, TMEM131, CDC42BPA, TBP, OXNAD1, COQ5, SCAF1, TRIM41, RIOK2, ARRDC2, RELA,
EZR, PCK2, FCF1, GLIPR1L2, OSMR, TCP1, SLC7A11, NUFIP2, DNAJC21, UACA, PRC1, ACOT13, C6orf89, ZNF449, IVD, TIMM9, TSG101, LMO4, KCTD15, PDE6D, BICD1, POLR3D, USP3, MIS18BP1, KLF6,
SLC25A36, HSP90AA1, ZNF469, FOXJ3, MOCS3, GAPVD1, SSB, VIPAS39, KIF18A, LTBR, S100PBP, WDR43, PLAAT1, TRIB3, ATF3, ZNF410, IST1, POLG2, DDIAS, RRP9, MOB2, ADCY8, ZNF346, ULBP1, EIF5,
NT5C2, PDCD10, FN3KRP, MID2, SLC16A1, CTBP2, HMOX1, GTF2H3, LRRC57, ZNF621, CANX, GEMIN8, STX16, JRKL, ABHD3, PHC3, COXFA4L2, POLR3C, AK2, XPOT, CEBPG, UBE2D3, PYROXD1, C17orf58, YARS1,
NBPF12, CCDC167, NT5C3A, HTR3B, MYL12A, ETFA, AMFR, EMC3, POLE3, HBP1, TXN2, RBPJL, LOC102724560, RNF170, MTERF3, POLR1D, RNF14, CPEB1, RPL39L, LAMB4, ABHD4, AMZ2, MXRA7, PPP3R1, NTPCR,
OMA1, AK6, SZT2, VAPA, KIF21A, PDCD11, DOCK7, GABPB2, EIF4EBP1, POC1A, RUMY4, RNF139, ULK2, ATP2C1, DARS1, KIAA1210, FBXO30, TAB1, NSMCE3, PTCD2, PIMREG, CPAP, TOMM20, LIMD1, DSG2,
SERINC3, HECTD4, CIAO3, NRAS, ATP2B1, NAA50, TRIM23, PHF3, ETF1, CENPA, TMEM216, NME6, SLC30A1, ALG10B, MED10, USP4, UBA5, SLC48A1, GTF2E1, CTSD, TCTN1, ZFP69B, NOTCH2NLB, SUN1, YWHAG,
CEP104, ABCC2, WDR3, DSCAM, ARHGAP35, OTULIN, NFU1, UNC50, C1orf35, MINPP1, CSNK2A2, TMEM106B, RTN3, TUBE1, HERC6, SERPINI1, TUT7, ZNF768, NIPBL, SMYD4, MAT2A, SYF2, HLCS, MRPL18, NAT8,
ISY1-RAB43, ARHGAP19, TXNRD1, RFC4, DBF4, CLN3, RAD51C, RSRC2, LRRC8D, KATNA1, MUTYH, ANKS3, PDPK1, DCAF8, IPO8, OSER1, DKC1, CCDC18, KLHL36, SPA17, PSMD14, PSPH, ATP6AP2, KLHDC4, ZFAND2A,
GCLM, SLC1A5, HMGB2, GLE1, UROS, VEGFA, MAFG, MAN2A2, NUPR1, ZNF691, ZFAND5, SWI5, PLRG1, ZFR, AKR1C1, ZUP1, SNAPC3, HSPA4, NSFL1C, C9orf72, SARS1, BTBD8, CDCA7, TSPAN3, DDI2,
ZBTB34, SDCCAG8, BANP, ASPH, MORC2, UTP11, ZCCHC8, ZNF343, RSL24D1, EFNA5, CLIP4, HMGCL

Down-regulated or lower (910):
SQLE, VASH2, TNS1, GP1BB, TNFRSF1B, ANK3, ISOC2, NTN1, DDR1, PDE4A, NFYA, PROZ, CRB2, RAB6B, DRAM1, TUBB3, SLC25A4, STARD4, CHST3, INSL4, PSAPL1, OGDH, ULBP2, TSPAN14, GPR20,
FKBP11, PIEZO2, DAPP1, OLFML2A, CRYBG2, VWA7, PSMB8, SH3PXD2B, ZNF324, DDAH2, RASSF4, STARD10, GPR87, NEURL3, CAVIN2, E2F8, CD24, SLC22A14, NCKAP5L, XK, PDZD2, FOXO6, PDE1A, SLCO2A1, MYO7B,
P2RY2, PTK7, CPPED1, MUC1, SERPINB4, MAML2, RTL8B, KCNMB4, SV2B, SULF2, FHOD1, RHOU, IFITM2, B4GALT1, ZNF488, USH1C, RHBDL1, TAPBP, SSC5D, GDF11, TSPAN13, DNAJC22, PML, HOXA10, CCDC102A,
NOTCH2, FSBP, ETHE1, SIPA1, TARBP2, MUC3B, EID3, CCDC24, SYNE3, CNKSR3, XAGE2, FBN1, PLCE1, CADPS2, ACACB, ARHGAP23, SELENOP, LANCL2, PEBP1, SYT7, MAP1LC3A, ANKRD13A, ZNF350, HID1, INO80C,
DPF1, H3C7, CACNA1H, ANAPC15, CHST13, PIK3R3, VPS18, HLA-DMA, SOAT1, TIAM1, UAP1, TMPRSS5, TEX54, CKMT1B, HOXB6, LZTS3, PLCG1, EPB41, NES, SPOCK2, SETBP1, KCNMA1, INTS7, HTRA1, SLC39A1,
RTL5, CDH5, SEC23B, UPK3B, ENOX1, MPP3, ZBTB4, MTHFD1, HIP1, FLNC, CAPN1, GATD3, HUNK, DYNC2H1, SEC23A, AIF1L, SEC14L2, CUTA, NAV1, PINK1, HNMT, ATG9B, ABHD14B, SEPTIN6, AQP5,
ADAMTSL2, DENND2B, TNS2, STAT5A, STING1, COL18A1, SLC2A6, FSTL1, SARM1, ANXA9, KRT17, RAB43, HSD3B7, EML1, PCDHB16, FXYD3, EMP2, KCTD12, EPS8L3, PLEKHA7, ZFTA, ARF3, MTUS2, INAVA, MPZL2,
CLTRN, TXNIP, PMF1-BGLAP, NOL4L, EPHA5, SULT2A1, CSF1, BCAM, TCF7L1, ALOX15, WDR44, ARHGDIB, PIK3R2, CAMK2B, MCRS1, STOM, HIVEP3, DUSP10, ADAMTS5, HDLBP, GMNN, RPS6KA1, CDC42BPG, PSD3, PLEKHG6,
SQOR, KIAA0040, PLAC1, EEA1, ADAMTS6, MISP, ARRB1, ADAMTS1, ARMC5, FAM117B, P2RX1, FGF13, SHROOM3, PLCH2, GPR37L1, CSRP1, PLXNA2, S100A4, ANXA6, LGI2, BTG2, DUSP8, HOXA11, AMZ1, OLR1,
TEN1, HNF1B, TGFBR1, ADORA1, MYO1E, MARCKS, APLN, SEMA5A, MRPL54, ZNF33B, MYLK3, ACBD7, NYAP2, C1S, HLA-DOB, ATP2B4, SPTB, SNAP25, MAGED1, SELENOT, TRAPPC1, OSBPL10, MGLL, GLRX, ZMYM3,
MARVELD1, GSTT1, MYO15B, OAS3, RAB8A, MPP2, RHPN2, PHLDB1, NUP85, QDPR, CEBPA, TAGLN2, HMGN3, MYRF, HCFC1R1, SFPQ, H2AC19, ZNF586, PPP2R2B, EHBP1L1, ADGRB2, PDLIM2, MAPK8IP1, GPR173, HIGD2A,
C1QTNF6, ECHS1, GSN, GBP2, MAGED2, VTN, KCND1, CNTNAP1, GRM4, CORIN, MTCL1, C17orf107, NMU, ARL17B, SLC25A23, ATF7IP, MAPK1IP1L, LRRK1, GLIS3, CHD3, AKAP8, PLEKHG4B, TNIP1, UNG, NCOR2,
ST14, LPA, MMP13, ESYT1, SSTR1, MT1E, FIBCD1, AMOTL1, CASP1, TLL1, WLS, ALPP, TGM1, ADAMTS15, WDR55, C1D, MLEC, PRR15, LAMC3, TBC1D28, EVA1B, ELFN2, TRIM15, PLAT, COPG1,
NPR1, PGC, PNKD, KRT8, TRAF1, PIERCE1, ACSM4, ECM1, CASKIN2, DBNDD1, PDZK1IP1, ASB9, NR2C1, ZNF511, OLFML1, ALPL, ARHGEF16, SLC37A1, CTXN1, RAVER1, TFR2, HSPB7, ACTG2, DUSP9, MYO1D,
CERCAM, EPB41L1, GRIP2, C4BPA, MBOAT1, CYFIP2, SMYD2, EPHB2, ALDH1B1, ERBB3, SORCS2, RPRD2, FBXO9, PROCR, SMIM34, C8G, EEIG2, ADAM11, ASIC1, DPP3, CS, NCAPG, RASGRF1, CHPF, PXYLP1,
CD101, GNL1, DOCK6, NLRC5, ADAR, SGPP1, INPP5J, FZR1, DOCK4, TCEA3, ENTPD2, STOX2, PADI2, SEMA3G, CD9, CTIF, TP53I11, ST3GAL1, MED12L, FAM111B, KCNQ1, HEATR3, GCH1, FEN1, MX1,
RAB11FIP4, MARCKSL1, PRKCB, HELZ2, MAP3K8, STK17A, CFAP119, EPOR, C1orf198, MAOB, PRPS2, UAP1L1, COL16A1, CACNB2, NDUFS2, PPM1E, UBQLN2, SORL1, TAGLN, LMCD1, MAP7, RAB1B, SLC35E4, SLC17A9, GLDN,
PPM1H, EGFR, COL4A6, SLC12A1, CIC, HNF1A, PALM2AKAP2, HOXB13, TINAGL1, CTDSPL, IL2RA, NSMAF, EFR3B, UBD, PXDN, SLFNL1, ADD3, KRTAP20-2, ADAMTSL4, COPG2, SCO2, PLCB2, ZNF784, HDAC5, EFHD1,
XPNPEP1, HRH3, PDGFRB, SPINK13, SEMA7A, DHRS11, GRAMD2B, OLAH, COL9A2, KIF13B, PLCD1, CD52, MECOM, DBI, TTYH2, UBA7, CHST14, DDB2, ANAPC5, SELENBP1, CARD9, COL4A2, MUSK, CDC6, CASZ1,
SELENOH, MYLK, SCARF2, SYNPO, SLC6A11, DCLK2, SCARB1, NOP53, NFKBIA, EMP1, VASN, MCAM, RNF223, CES3, TOP1MT, SLC27A3, PTPN6, MEOX1, MYD88, ADAMTS8, IQCE, BRMS1L, SRPX, HSD17B4, BIRC7,
ETV7, SLC51B, ZBTB44, MOB3C, KDELR1, HOXC11, ZFP1, SPTBN4, MT2A, UBE2L6, PLEKHG2, MYO19, GLUL, EPS8L1, ESPN, NREP, NLGN2, FSCN1, CD180, DUSP16, IGFL2, FABP3, ANXA8L1, IL32, TMEM91,
DDHD2, ASAP3, CRLF2, CUX1, RASSF2, TACSTD2, ANK1, CAMK1D, SPON2, CD82, TRAF7, ABCA13, GPNMB, FLVCR2, CEACAM7, OLFML2B, ALDH5A1, PITX2, ELMO3, KLHDC7A, MOB3B, ATP8B2, CDK5RAP3, CCDC80, FGD3,
PITPNM3, MRPS34, SOAT2, VWA5A, GPR153, STEAP3, REEP1, EFEMP1, SGSM1, ZDHHC11, C3, VWF, RASSF6, LRG1, MUC13, FGFR4, CELSR2, IFITM1, CYP26A1, TMSB4X, MAFA, CNNM4, DTX4, SCNN1A, PANK1,
TMEM132A, PHYHIP, AGFG2, LMO1, COL7A1, TCTN2, WNT6, ALOX5, GNG4, SH3D19, CTSS, MAGEF1, PBXIP1, POLR3B, DSE, CLEC16A, S100A3, KCNAB2, MMP14, C22orf39, TMT1B, PRMT7, DNAJC15, SNX2, CFH,
HDAC6, RNF43, CCDC120, RGS2, EXPH5, BLTP2, SPEG, ZNF552, DRC7, F2R, MTHFR, PPM1D, SEMA3F, SAP130, PLA2G4A, CCDC9B, PCDHB8, BNC2, CPA5, PZP, IL6R, ARAP1, SLC12A5, PTGFRN, MMP28,
ZBED3, PLCL2, RNF39, ARID5B, PALMD, ADRA1B, CLPB, SYTL5, CAND2, SNN, SFXN3, PPP1R42, VDR, ETNK2, SEC61A1, SMIM24, ITGA7, TRIM29, MMP24, HLA-F, SLC2A13, TRABD2B, S1PR1, SARS2, SELENOW,
POU3F2, PLCXD1, STRA6, FBN2, COL9A3, BCL6B, FARP1, CLDN18, CDH13, FOXQ1, SLC25A1, ARSL, TMED4, AGO1, HMGCS1, RTP2, NHERF1, MIPEP, MYO18A, ATP2A3, RNF150, PDHB, C1R, ZNF665, MICALL2,
CFB, MCM4, B4GALT4, MRPL36, SEC61B, NHS, LYPD1, HMX2, METTL9, GPRIN1, RIMKLB, TCEA2, WWC1, SCARA3, AOX1, CAMK2G, ARAF, ENSA, SMIM10, CCDC88B, MPLKIP, CPA4, TLE1, GALNS, NDRG2,
AQP7B, TNNI3, C13orf46, KCNJ16, KREMEN2, PPP1R13L, ISG15, DHRS9, LAMA1, SAMD5, ADAMTS7, KRT15, MCF2L, SMARCD1, TGFBI, PRKCD, KLHL29, CSDC2, SLF1, XRCC5, BLCAP, ITM2C, OBSL1, MAP2K6, ADGRA2,
THSD7B, B3GLCT, MYEF2, NFATC2, LAMP3, SLC5A5, SYCP2, CACNA1C, AHRR, TNFSF9, IDO1, FOXN1, COL5A1, EPHA7, WFS1, GSDME, SMPDL3B, ADI1, MYORG, PLA2G2D, SUFU, TAOK3, TAC4, TENT5C, CLSTN1,
SAMM50, CCDC187, GMPPA, ALYREF, AKR7A2, NXNL2, IL22RA1, SHANK3, USH1G, PAPPA2, MCTP2, PODXL, ANGPTL2, NPTX1, CYB5R3, BCL9, PHOSPHO1, OSBPL7, C2CD4C, TRIM5, FRAS1, S100A10, DPEP1, HMCN2, LLGL2,
IRX5, BDH1, NAV2, EID1, APOL1, ACE, CHST6, DHCR24, RARRES2, IGSF3, TSPYL4, NUMA1, PRDM12, EMC10, CCN5, SSBP3, ACVRL1, IL17REL, STAC2, GAS1, SSTR5, GSTM4, TMT1A, GNPTAB, BUB1B-PAK6,
TNFAIP1, TBCD, STEAP4, FGFBP1, RILPL2, SEC24D, MFAP2, CHST2, PNMA2, GNGT2, MINDY4, MTCL2, STARD13, KCNJ9, OTOF, MAP3K9, ZFAT, GALT, KIF17, GRB14, NUDT15, GPER1, ACHE, SH3BP1, SMIM10L2B,
UHRF1, PALLD, KDELR3, CARMIL1, S100A2, GM2A, MYO16, DHX37, C1orf115, CLIC3, HOXC4, CLDN17, ARHGEF17, PAPSS1, STS, AP5S1, CHST7, DEPDC4, PLEKHA4, RYR2, FAM81B, DHCR7, SEMA5B, PHLDA3, SOX4,
SZRD1, FCHSD2, GPT, CRTC1, ALDH18A1, GPX3, HOXA13, HNRNPUL1, CACHD1, CHURC1-FNTB, DPYSL3, ARHGAP18, TGFB1, IQGAP2, GPX1, DLAT, RABEP2, CEBPE, GAB2, CDC42EP3, OSBP2, SPC24, SND1, ADGRG1, CARS2,
UNC13D, ITGB4, COL1A1, CRY1, VPS51, COL27A1, SEMA4C, HARS1, DDN, SPINK5, APEX2, MVP, DIO2, SMIM29, PSPC1, WARS2, KRT18, RTN4RL2, ORAI2, CDH24, SLC12A3, EBI3, MROH6, SH3PXD2A, TOGARAM2,
MUC16, CHRNA4, EHF, IL11, ABRA, UNC5B, VIPR1, PER1, KLHL13, MN1

Study: GSE193751
